Gene set: HMGCR
Organism: Homo sapiens
Source: Harmonizome dataset LINCS L1000 CMAP CRISPR Knockout Consensus Signatures
Set type: gene perturbation
Association: gene-gene associations by differential expression of gene A following perturbation of gene B
Measurement: gene expression by L1000 assay
3-hydroxy-3-methylglutaryl-CoA reductase. HMG-CoA reductase is the rate-limiting enzyme for cholesterol synthesis and is regulated via a negative feedback mechanism mediated by sterols and non-sterol metabolites derived from mevalonate, the product of the reaction catalyzed by reductase. Normally in mammalian cells this enzyme is suppressed by cholesterol derived from the internalization and degradation of low density lipoprotein (LDL) via the LDL receptor. Competitive inhibitors of the reductase induce the expression of LDL receptors in the liver, which in turn increases the catabolism of plasma LDL and lowers the plasma concentration of cholesterol, an important determinant of atherosclerosis. Alternatively spliced transcript variants encoding different isoforms have been found for this gene. [provided by RefSeq, Aug 2008] (NCBI Entrez Gene Database, 3156)
Link: https://ncbi.nlm.nih.gov/gene/3156

Increased expression (250):
HMGCS1, SCD, MSMO1, RPS4Y1, S100P, TSC22D3, SQLE, TSPAN8, CDKN1A, TM4SF1, CYP51A1, INSIG1, NSDHL, KLF2, TIMP1, ACAT2, DDIT4, IDI1, CEACAM6, FLRT3, TUBA1A, KRT7, MAGED1, G6PD, RHOB,
INHBA, AKAP12, ASS1, KRT18, HSPA1A, HMOX1, SOX9, PRSS3, RABAC1, CCNG2, SERPINB5, FDPS, KRT14, SERPINE2, DHRS2, FABP4, LSS, JUND, THBS2, GPRC5A, CCDC92, KRT19, DNAJB2, PLAAT3, SLC18A1,
G0S2, CHAC1, AZGP1, GNAS, ME1, XBP1, LPIN1, ARPC1B, PNMA2, ABLIM1, RBM34, KRT8, FHL1, AKR1C3, LIPG, MSLN, MAP1LC3B, DEPP1, SFXN3, MVP, UGDH, FLNA, COMP, CYP1B1, S100A10,
LMCD1, DHCR7, PPP1R15A, HERPUD1, SPP1, POLR2D, DPYSL2, OPTN, SMAD7, PPP1R3C, DDIT3, PRDX1, BASP1, WDR45, RELB, ECM1, FAM50A, MID1IP1, CTSE, PITX3, TFF1, PLXND1, OSBPL10, H1-10, CSTB,
PTPRE, RET, OPN3, AKR1B10, FDFT1, DHCR24, CD9, MAGED2, ORAI3, CEACAM5, CETN2, SYBU, EIF1AY, KDM5D, KLHL24, PXDN, WIPI1, S100A14, NSG1, PTGS2, ODAM, HECA, MICAL1, JUNB, FADS1,
SERPINB2, CAPN2, FGG, FRY, RFTN1, ZFAND5, EPHA2, SHOC2, CYB5A, LGALS4, HACD1, ZFP36L2, NCF2, ZMAT3, YPEL5, CRCT1, TBC1D9, CLIP3, ALDOC, ARHGEF2, LGALS3BP, LDLR, AKR1C2, IRS2, IGFBP6,
CTSL, PEG10, AKR1C1, SLC16A4, CDIPT, CRAT, GSTA1, CAPG, RAPSN, CEBPB, CSTA, SOX4, CRYBG1, RFNG, SRPX, SLC2A10, PIP4K2C, H1-0, GAS6, UNC45A, VEGFC, GSPT2, PKD1P1, NPIPA1, TNFRSF10B,
RANBP9, PXDC1, ANXA5, TSPO, TM4SF4, FN1, TRIB3, PDLIM2, PPARG, BTG2, LRP4, DDR2, TRIM22, MSL1, ARMCX1, PHLDA2, GATA6, TPP1, SERPINB1, NEAT1, IRF9, C1R, FUT8, ERG28, ITGA5,
AEBP1, RIN2, ITGBL1, EHD3, IRAK1, GSDME, APOA1, LTF, ARHGAP29, ZSWIM8, TP53I3, KLF6, CLIC3, LAMP1, ACSL3, ANG, ITGB4, HBP1, RNF128, CFB, PNKP, KLHL41, PCOLCE2, BGN, R3HDM2,
REG1A, STON1, SMAD2, AMDHD2, MYL2, RRAGC, PSCA, SGCE, SLC67A1, TAX1BP3, TOB1, IDS, EFNB2, PGD, ABAT, CRIP1, RUNX1, PNMA1, SPATA20, LTBP2, GADD45A, PAN2, ARHGEF18, UCHL1, ASNS

Decreased expression (250):
SCGB2A1, ASRGL1, SLC26A2, CLEC2B, SCGB1D2, IDO1, ESR1, MSX1, CCNB2, HMGCR, GBP1, LSM5, MT1F, MAP2K6, TPBG, GZMA, ACTG2, KIF14, SNRPG, FRZB, HNMT, CDK1, TMSB15A, COL4A5, S100A9,
ADAM28, COL3A1, HAT1, HOXB6, FCGBP, AGPAT5, PLK1, ZNF395, C4BPA, EVI2A, HOXB7, CERT1, PBK, CPVL, F2RL1, GPM6B, TMEM158, HOXB2, ITGB3BP, EGR3, ITGA4, NDUFB6, PODXL, TCIM, GINS2,
GABRP, EIF5A, BCL11A, MAD2L1, XCL1, ANAPC15, COMMD8, DNASE1L3, OIP5, MRTO4, GIMAP4, PCLAF, CCL4, POLE2, RPS6KA5, LAPTM4B, DLGAP5, CD320, GTSE1, DKFZP586I1420, MRPL11, PTTG1, TPRKB, RAD54B, MFHAS1,
SNCAIP, SDC2, HMMR, PDGFRA, METTL5, VAV3, LMNB1, TUBB6, OLFM1, HOMER1, IL1R1, LSM2, EGLN3, ITGAE, CADM1, ALDH1A2, XIC, PDE9A, ADSL, NCAM1, VRK1, SNRNP25, CCNA2, CDCA3, IQGAP2,
TMEM168, MMP12, TIMM9, DLX5, CASP1, CENPM, CDC20, HAL, ADAMDEC1, RESF1, LY75, NCAPD3, IFI44L, PALMD, KRT10, NUP37, CLC, NETO2, MRPL35, RPA3, FEN1, NAV2, HSD11B2, SPDL1, MCCC2,
GAPDH, LEFTY1, RAB13, SPC25, LSM3, CYTIP, COG7, BIRC5, SAMSN1, RNASE6, NANOG, PUDP, HOXB5, CEP70, AKAP7, TOMM22, EPCAM, POU5F1B, MED28, LSM6, DLEU1, PLAAT4, SORD, EGR2, CCNF,
RRP7A, TOP2A, KIF20A, MCM3, COL1A2, ELP3, SLIT2, DHFR, RAB25, NDUFA6, SPARCL1, TMEM126B, TMPRSS4, PAK1IP1, ATP8B1, IL7R, TMEM14B, PPIH, MT1E, NAAA, LUM, WWTR1, NDC1, PDE2A, KLRB1,
STX18, SLIRP, CP, CDC23, TRAPPC2L, PRIM1, RRM2, SIVA1, NDUFA9, C5orf15, SOX17, COX17, CYC1, CANX, FANCG, MUC16, NLGN4X, EXPH5, GIMAP6, CCL20, TFF3, RANBP1, ALG8, EEF1E1, CXCL1,
CXCL14, PCSK1, CASP2, PNO1, MAN2A1, KLHL23, NSA2, RTP4, RTN1, RBBP4, CETN3, PRIM2, ZNF124, PDSS1, CCR5, AURKA, LORICRIN, IL2RB, MOCS2, SHROOM2, NNAT, GALNT12, MS4A12, MPZL2, DTYMK,
ACADM, IGF1, C1orf54, POLA2, HOXA11, POLR3K, SNRNP40, CDCA4, NDUFAB1, RBMX, SKP1, S100A7, MAP7, TBCA, PRDX2, TMPO, VTCN1, ATP6V1B1, CDKN2C, MSH2, MTHFD1, SPA17, GTF3C4, PAM16, GZMK
